Gene set: Alternative Priming Pathway Genes Up-Regulated In Old Vs Young Microglia PMID24162652
Species: Mus musculus
Database: Enrichr library HDSigDB Mouse 2021
Study: PMID:24162652
Set type: gene signatures collected for Huntington's disease research
Resource: https://www.hdinhd.org/

Genes (22):
Cd163, Mrc1, Tlr8, Arg1, Lta4h, Spp1, Clec7a, Marco, Il1rn, Egr2, Gas7, Alox15, Mmp12, Lgals3, Tgfbi, Igf1, Ccl8, Cxcr4, Msr1, Fgl2, Cxcl3, F13a1
